Organism: Homo sapiens
Source: Enrichr library LINCS L1000 Chem Pert
Set type: genes differentially expressed after treatment with a drug or compound
Resource: https://clue.io/

Up-regulated or higher (164):
DDX3Y, P2RX4, SPINK1, PTGIS, GM2A, EPS8, RAB2A, HMOX1, TGFBR3, TFF1, NPEPL1, LGALS8, FOXN3, SULT1A1, GPR137B, FDFT1, CUTA, HEXB, WIPI1, ASAH1, NPC2, ASS1, IFITM1, ALDOC, KRT23,
GPNMB, TCEA2, C1RL, DHCR7, DIAPH2, GNPDA1, HMGCR, PDZK1, GAB2, PSAP, APOD, CRYBG1, RPL31, CCNG2, DNAJC12, OPTN, CTSD, NEU1, ERAP1, SFXN3, SELENOP, ACAT2, SEMA6A, PLEKHA5, ATP2B1,
COL9A2, LGALS2, TPP1, CTSA, MME, MAF, ANG, CTSK, SCD, SULF1, MYO6, COLEC12, SQLE, CYP51A1, FRY, PRUNE2, RAB29, HMGCS1, FADS1, SCPEP1, CST3, EBP, TSC22D3, UGT2B28, EIF4B,
SULT1C2, ELOVL6, INSIG1, SOX4, FZD7, FAM50A, VAT1, MAGED2, TIMP1, HPGD, CAMLG, ERBB3, AZGP1, SLC67A1, IDI1, BTG1, KLHL24, SC5D, MAOA, CLGN, ANXA4, FTH1, CYFIP2, CCNG1, MINDY1,
ZNF91, TMT1A, SPP1, PROM1, SERPINA1, MFAP5, TTC3, PGLS, LAMA3, SLC7A7, CFB, WDR45, PSMB8, NSDHL, ABAT, TRAPPC6A, DDX17, RNASE4, CAMK2N1, ORAI3, LDLR, NUPR1, ST6GALNAC2, SYNE2, CHN2,
ACKR3, MSMO1, TXNIP, FOXO4, DDIT3, VDAC1, ANXA9, GSDME, LSS, CTDSPL, PIK3IP1, WDR13, TRIB3, SERPINF1, MTMR11, OSBPL10, PNRC1, COX7C, PDGFC, RRAGD, CDKN1C, SIDT2, LGALS4, SNHG32, IGBP1,
COL16A1, CCPG1, MTSS1, N4BP2L1, RHOQ, POLR1D, PYCARD, BNIP3L, PDE4DIP, PHYH, TNFSF10, KCNMA1, GATM, RAP1GAP

Down-regulated or lower (168):
ABCE1 AK1 AMD1 ANP32E ARHGDIB ASF1B ATAD2 AURKA AURKB BAZ1A BIRC5 BLM BOP1 BRCA1 BUB1 CACYBP CCL2 CCN1 CCNA2 CCND1 CCND3 CCNF CCT5 CD2 CD24
CDC25A CDC45 CDC6 CDC7 CDCA4 CDK1 CDK2 CENPE CENPN CENPU CEP55 CHORDC1 CIT CKS1B CSE1L CSRP2 CTNND1 CXCL1 CXCL14 CXCL8 CXCR4 DBF4 DKK1 DLGAP5 DNAJC9
DTL ECT2 EFEMP1 EIF1AX EIF2S1 EIF4E EXO1 FABP5 FANCI FEN1 FSCN1 G3BP1 GAL GINS1 GINS2 GINS3 GPN3 GRWD1 HAT1 HES1 HJURP HMMR ID3 IFT25 IL1R2
JPT1 KIF11 KIF14 KIF15 KIF18B KIF23 KRT7 LSM4 MAD2L1 MALL MCM10 MCM2 MCM3 MCM4 MCM5 MCM6 MKI67 MRTO4 MYBL1 MYBL2 MYCBP NAV3 NCAPD3 NCAPG NCAPH
NEIL3 NOLC1 NR2F1 ODC1 OIP5 ORC6 PBK PDE4B PHLDA1 PLK4 POLE2 POLR3K PPP1R14B PRC1 PRIM1 PRPS1 PTGDS RAD51 RAD51AP1 RAD54B RANBP1 RFC2 RFC3 RFC4 RFC5
RGCC RGS2 RGS4 RPA3 RRM2 RRP15 RRS1 S100A7 S100A8 S100A9 SHCBP1 SIK1 SKP2 SLN SMC2 SNRNP25 SNRPA1 SPC25 SPDL1 SPRR3 SRGN SRM STIL STRA13 TBC1D4
TCL1A TFPI2 TFRC TGM2 THBS1 TIPIN TK1 TM4SF1 TRIP13 TSPAN13 TTK TUBG1 UBE2C UCHL5 VRK1 WDHD1 YRDC ZWINT

Gene set: LJP005 A549 24H-foretinib-10
